Set: Il-31 Regulation Transcripts Skin GSE79403 1
Species: Mus musculus
Database: Enrichr library RNAseq Automatic GEO Signatures Mouse
Study: GSE79403
Set type: genes differentially expressed between conditions of a GEO RNA-seq study

Up-regulated or higher (250):
2610008E11Rik, 6820431F20Rik, A430033K04Rik, Aak1, Abca12, Abl2, Actn3, Adamts12, Adamts9, Adh6b, Alg10, Alox12e, Ankhd1, Ankrd17, Ankrd28, Ap3m1-ps, Apc, Arhgap5, Arid4b, Atad2b, Atp6v0d2, Atp7a, Atrn, Avl9, Axin2,
Bach2, Birc6, Bmf, Brwd1, Btbd7, C1qtnf3, Capn8, Card6, Cbx5, Cd300ld2, Cd4, Cdh11, Cdh6, Cdk12, Cdk5rap2, Col11a1, Col6a3, Col8a1, Corin, Cplane1, Dclk2, Dct, Ddx46, Dennd2c, Dennd4a,
Dgke, Dicer1, Dis3, Dnajc13, Dsg4, Ecm2, Edrf1, Eml4, Eml5, Eprs1, Exph5, Fem1b, Fmn1, Fnip2, Foxn3, Galnt15, Gm14391, Gm17131, Gm21983, Gm42927, Gnmt, Gpnmb, H2ac11, Hamp2, Hectd1,
Herc1, Hhip, Hipk2, Hivep2, Hook1, Huwe1, Ice1, Ints6l, Itgax, Itgbl1, Itih5, Itsn2, Ivl, Jmjd1c, Kif21a, Kif26b, Klhl11, Klhl28, Klhl42, Krt8, Krtap16-3, Krtap19-2, Krtap19-5, Lama2, Lcor,
Lepr, Lhfpl2, Lmbrd2, Lpp, Lratd2, Lrig2, Lrp6, Lyg2, Lyst, Macf1, Magi3, Mbnl3, Mc1r, Mcoln3, Mdn1, Mecp2, Mfap4, Mib1, Mki67, Mlana, Mmp12, Mrgprb11-ps, Mstn, Msx1, Mtcp1,
Mup9, Mycbp2, Mycn, Myh4, Mylk4, Myo5a, Myoc, Mysm1, Ncam1, Neb, Nhlrc2, Nin, Nipbl, Npr3, Nr2c2, Nr6a1, Nrg1, Nsd1, Nucleolin, Oca2, Pank3, Pdpr, Pds5a, Phc3, Piezo2,
Pik3r1, Pkhd1l1, Plag1, Pmel, Pogk, Pou2f1, Prag1, Prkg1, Prpf4b, Prr14l, Psd3, Ptch1, Ptgds, Ptprd, Pvalb, Pygo1, Rapgef2, Rapgef5, Dsc1, Rnf112, Rnf169, Rock2, Rsf1, Sbno1, Scd3,
Scube1, Scube3, Sdad1, Setbp1, Setd2, Sftpa1, Sftpb, Sftpc, Shh, Skic3, Skint7, Slc16a7, Slc39a10, Slc45a2, Slc7a2, Slfn5, Slk, Smchd1, Smg1, Sntb2, Spag9, Spon1, Stard9, Stra6, Strbp,
Suco, Tead1, Tet2, Tgfbr1, Thada, Tlr8, Tmem72, Tmtc1, Tmtc3, Tnks, Tnmd, Togaram1, Tpr, Trim63, Trpm1, Tsc1, Ttll4, Txnip, Tyr, Tyrp1, Ubr5, Upf2, Uprt, Usp24, Usp31,
Usp32, Usp47, Utp20, Utrn, Vcan, Vps13a, Vps13d, Wdfy2, Wnt5a, Xirp2, Xpo4, Zbed6, Zdhhc21, Zfp1, Zfp106, Zfp26, Zfp398, Zfp445, Zfp563, Zfp704, Zfp763, Zfp770, Zfp870, Zfp871, Zyg11b

Down-regulated or lower (250):
Abi3bp, Abra, Ackr3, Adamts15, Adamts1, Adgrd1, Aldh1a2, Alox15, Anpep, Aox4, Apod, Apold1, Arhgef4, Arid5a, Atf3, Atp12a, Awat1, Bmp1, Btg2, C3, C5ar1, Ca12, Ccl2, Ccl24, Ccl6,
Ccl7, Ccn1, Ccr1, Cdh13, Cdsn, Ces2g, Ces4a, Cfb, Chac1, Chi3l1, Chil3, Chit1, Clec4e, Clip4, Cma1, Coch, Col17a1, Col6a5, Coq10b, Cpa3, Cpxm1, Crispld2, Csf3r, Csrnp1, Cxcl1,
Cxcl13, Cxcl5, Cyp2b10, Degs1l, Dhrs7, Dnajb1, Dram1, Dusp1, Dusp18, Dusp6, Ecm1, Efemp1, Efemp2, Egr1, Egr2, Egr3, Ehd3, Lbp, Eif4e3, Elovl3, Eno1, F5, Fa2h, Fgf23, Fos,
Fosb, Gadl1, Gcnt2, Gem, Gfpt2, Gfra1, Gpr15lg, Grem1, Gsdmc, Has1, Has2, Has3, Hbegf, Hdc, Helz2, Hmgcr, Ier2, Ier3, Iffo2, Ifi205, Il1b, Il1rl1, Il20, Il33, Inhbb,
Ints6, Irf7, Irx3, Jun, Junb, Kcnj15, Kctd11, Klf2, Klf4, Klf6, Kprp, Krt1, Krt10, Krt14, Krt16, Krt34, Krt5, Krt6a, Krt6b, Krt86, Krt90, Krtap1-3, Krtap2-20, Krtap2-4, Krtap28-13,
Krtap3-1, Krtap31-3, Krtap4-1, Krtap4-13, Krtap4-16, Krtap4-2, Krtap4-21, Krtap4-22, Krtap4-23, Krtap4-24, Krtap4-25, Krtap4-7, Krtap4-8, Krtap4-9, Krtap6-5, Krtap9-1, Krtap9-20, Krtap9-21, Krtap9-22, Lamb3, Lamc2, Lce1g, Lcn2, Lgals3bp, Lhpp,
Lilra6, Lrig1, Ly6g6c, Ly6m, Map3k14, Mgll, Mmp19, Mrgprg, Ms4a4c, Mtmr11, Mug5, Myadm, Myd88, Nccrp1, Nfatc1, Nfkbiz, Nlrp3, Nod2, Nr4a1, Nr4a2, Nr4a3, Oasl2, Osr2, Pank1, Panx3,
Pctp, Pdss1, Per1, Pi16, Pinlyp, Pkp1, Pla1a, Plac8, Pnp, Pnp2, Ppp2r2c, Prg4, Ptges, Ptgs2, Pthlh, Ptn, Ptx3, Rarres2, Rdh1, Retnla, Rflnb, Rfx2, Rgcc, Rnase2a, Rnase2b,
Rnd1, Zfp36, S100a9, Saa3, Sec14l4, Sele, Sell, Serpina3j, Serpina3n, Serpinb10, Serpinb2, Serpinb6d, Serpine1, Serping1, Sesn2, Sfrp1, Sgk1, Sgpp2, Shisa2, Slc1a1, Slc43a3, Slc5a1, Slc7a6, Slfn4, Smpd3,
Sned1, Sod3, Sprr1b, Sprr2a2, Srgn, Stat3, Tasl2, Tcim, Tgfbi, Tgm5, Thbd, Thbs1, Timp1, Tmem45b, Tmprss4, Tnc, Tnfaip3, Tnfaip6, Tns4, Tppp, Tppp3, Trib1, Vegfd, Wfdc5, Zfp750
